PRKCI knockdown 96h MCF7
Homo sapiens, Enrichr library L1000 Kinase and GPCR Perturbations

Set type: genes differentially expressed after knockdown, knockout, mutation or overexpression of the named gene
Resource: https://clue.io/

Up-regulated or higher (300):
A4GNT, ABCB8, ABCC9, ABCD1, ACBD4, ACOX3, ACR, ACRV1, ACTN3, ADAM18, ADAM20, ADAM5, ADAMTSL4, ADGRV1, AGRP, AGTR2, AIPL1, AJAP1, ALS2CL, AMACR, ANGPT4, ANKRD26, ANKRD40, ANXA2P1, AP4M1,
ARFGEF2, ASB4, ASCL3, ATN1, AVL9, AVPR1A, BAIAP2L2, BBS9, BFSP2, BLTP1, BMP10, BMP15, BTNL3, BTRC, C14ORF56, CACNA1G, CAMKV, CAPN10, CCDC33, CCDC7, CCDC82, CCDC9, CCR9, CCT6B, CFAP74,
CHAT, CHMP4A, CHRNA2, CHRNB3, CNDP2, COL19A1, COL4A3, CPLANE1, CRHR2, CT55, CTAG2, CTAGE11P, DKFZP434C153, DNAI4, DNAJA4, DRC11, DRD3, DRICH1, DYNC2LI1, DYRK1B, EEA1, EEF1B2, EEF2, EFCAB6, EFR3B,
EIF3J, ELP4, ERICH1, FAM135A, FBXW10B, FCGR1A, FER, FGF18, FOXD3, FOXN3-AS2, GABRA3, GABRQ, GARNL3, GBX1, GCKR, GJA9, GLP2R, GML, GNRHR, GOLGA6A, GPR137, GPR21, GPR45, GPR50, GPX5,
GRIK3, GRM6, GSTCD, GTPBP1, GUCA1A, GUCY2F, H1-6, H2AP, H2BC17, H4C4, HCN4, HCRT, HMGB1, HP1BP3, HR44, HRH2, HRH4, HSPA1L, HTR1A, HTR1B, IDE, IFNA1, IFNA10, IFNA16, IFNA2,
IFNAR1, IGHG1, IL19, IL22, INTS14, IQCK, KCNA2, KCNAB3, KIAA1654, KLHL35, KMT2D, KRT33B, KRT85, KRTAP4-7, LATS1, LCMT2, LCOR, LGALS13, LGALS14, LINC01711, LOC100131510, LOC100131825, LPCAT3, LRIG2, LRRC23,
LUZP4, MAGEC2, MAML3, MAS1, MATN4, MBOAT7, MC5R, MCF2, MEAK7, MED31, MMP20, MRE11, MTMR8, MYO15B, NEK11, NEURL1, NOX3, NPBWR2, NPVF, NPY6RP, NR2C1, NRL, NTNG1, NUP214, OCRL,
ODAD2, OGFOD2, OR10C1, OR10H3, OR10J1, OR11A1, OR12D3, OR1A2, OR1F2P, OR1G1, OR2B6, OR5I1, OR6A2, OR7A17, OR7E19P, OSBPL10, OSGIN2, OTUD4, P2RY4, PCDHB11, PCDHGA3, PCDHGA9, PCDHGC3, PDE6H, PIBF1,
PIK3C2G, PIWIL2, PKNOX1, PLA2G2F, PLA2R1, POFUT1, PPP2R3A, PPY, PRAMEF12, PRDM11, PRDM16, PRDM5, PREX2, PRO2012, PRO2964, PRPH2, RARS2, RBM26, RBMXL2, RLBP1, RNF185, RORB, RPL12, RPL13A, RPL13P5,
RPL24, RPL7, RRAGB, RSAD1, SEMG2, SIRT3, SIRT4, SLC12A4, SLC35F5, SLC35H1, SLC4A10, SLC4A5, SLC5A4, SLC5A7, SLC6A20, SLC6A6, SLC8A1, SMAD5-AS1, SMG7-AS1, SNAI1, SNTG2, SNX16, SPMAP2, SSX7, STAM2,
SUPT20H, TACR1, TAS2R10, TAS2R13, TAS2R16, TAS2R3, TAS2R4, TEX13B, TEX15, TIAM2, TMEM74B, TMPRSS15, TOM1L2, TRDMT1, TRHR, TRIM3, TRIP11, TRIP4, TRPC2, TSBP1, TTC12, TULP1, ULK4, URB1, VAV2,
VENTXP1, VPS13C, YTHDC1, YWHAH-AS1, ZBTB44, ZC2HC1C, ZFHX2, ZIM2, ZNF134, ZNF154, ZNF197, ZNF214, ZNF355P, ZNF460, ZNF507, ZNF518A, ZNF556, ZNF586, ZNF606, ZNF609, ZNF614, ZNF79, ZNF8, ZSCAN5A, ZSWIM1

Down-regulated or lower (300):
AAAS, ACOT11, ACSM1, ACTB, ACTG1, ADAM3A, ADAMTS7, ADAMTS8, ADAMTSL2, ADCY10, ADGRF1, ADRA1B, AGAP2, ALOX12P2, AMELX, ANKRD36BP2, ANKS1B, ARMC8, ARMCX4, ARPC2, ATAD5, ATP2B3, AVPR2, B4GALT7, BPNT1,
BRF1, C10orf95, C13ORF41, C5AR2, CACNG5, CADPS, CASC3, CASP5, CASR, CC2D1A, CCHCR1, CCL24, CCNI, CD101, CDKL1, CDY1, CENPO, CGGBP1, CHRNE, CLDN14, CLSPN, CMKLR1, CNGB1, CNGB3, CNKSR2,
CNOT4, CNOT9, CORT, CPLX2, CRACDL, CRYBB1, CYLC2, CYP2A13, CYP2U1, CYTH3, DCLK2, DEDD, DGKE, DHRS7, DNPEP, DOCK5, DTNB, DUSP11, DVL2, EIF1, ENTPD2, EPB41, EPHA1, EPO, ERN2,
ERP44, ETV2, EXOSC1, FAM153A, FAM182B, FAM224A, FAM66D, FANCC, FBXO4, FETUB, FLJ11292, FLJ21369, FOXP3, FRS2, GBX2, GHRH, GJB1, GLI1, GNGT1, GPR31, GPR85, GRIN2B, GRK2, GRK6, GRM8,
GSTT4, H2BC14, H4C13, HABP4, HAUS5, HCRTR1, HGC6.3, HMGXB4, HNRNPA2B1, HNRNPA3P1, HOXD12, HOXD13, HTATSF1, HTR6, ICMT, IDH1, IGH, IKZF2, IL17A, IL36A, IMPG2, INSRR, IRS4, ITGB1, ITIH4,
KAT8, KCNJ1, KCNV1, KDELR2, KIAA0319, KLF12, KLHL23, KPNA6, KXD1, LAMA1, LDB3, LINS1, LMAN1L, LMAN2, LOC100287483, LOC100294145, LOC100505960, LOC100507284, LOC282997, LOC399904, LOC646934, LPAR3, LZTS1, MAG, MAGEC3,
MAP2K7, MAP6D1, MAPK1IP1L, MAU2, MAX, MBOAT2, MCF2L2, MECOM, MED8, MINAR1, MOCS1, MPL, MRTFA, MTNR1B, MUTYH, MYEF2, MYO3A, MYOD1, NAG18, NECTIN1, NF2, NIN, NOTCH3, NOTCH4, NRDE2,
NRXN3, NUP54, OR10H2, OR2F1, OR7E87P, OTUD7B, OVOL2, OXCT2, PAX3, PBOV1, PCBD1, PCDH1, PCDHGB6, PDXDC1, PHAF1, PHF24, PHLDB1, PITPNB, PKD2L2, PLCL2, POLH, POM121L9P, POU3F4, PPIA, PPIAL4A,
PRDM9, PRKAA2, PRKACG, PRSS23, PSRC1, PTMA, PTPRS, PURG, RBBP4, RBBP9, RBM48, RBMY2FP, RCE1, RGS6, RIPPLY3, RMC1, RNF2, ROCK1, RPAIN, RPL18, RPL23AP53, RPL36AL, RPN1, RRN3P1, RS1,
RUNX2, SAMD14, SCN8A, SEPTIN4, SGCA, SIKE1, SLC18A3, SLC19A4P, SLC22A7, SLC25A5, SLC25A6, SLC28A2, SLC34A1, SLC39A9, SLC52A1, SLC5A12, SMIM2, SNRNP27, SNX7, SOX14, SPACA1, SPATA1, SPATA31C2, SPO11, SSR2,
SSTR5, ST8SIA3, TAAR5, TACSTD2, TAFAZZIN, TAS2R9, TBL1Y, TBX4, TBX6, TCL6, TCP10L, TCP10L3, TFAP4, TFIP11, TIMELESS, TLX1, TLX2, TMEM209, TMEM97, TOP3A, TP53BP2, TRD, TRMT44, TRPC3, TRPM1,
TTTY2, TUBA1B, TUBA1C, TUBB7P, UBC, UBE4A, UNC5C, USP12, USP49, USP53, VENTX, VSX1, WDHD1, WDR76, WRAP73, ZBTB14, ZC3H7B, ZFP64, ZIC4, ZMYM6, ZNF157, ZNF362, ZNF646, ZSCAN12, ZXDB
